# TMEM9

Organism: Homo sapiens
Source: Harmonizome dataset CM4AI KOLF21J CRISPRi Gene Perturbation Atlas
Set type: gene perturbation
Association: gene-gene perturbation associations by differential expression of gene A following perturbation of gene B
Measurement: gene expression by RNA-seq

transmembrane protein 9.  (NCBI Entrez Gene Database, 252839)

Increased expression (259):
OR1F1, SCGN, SLC26A1, SDR9C7, SLC46A2, SPINK4, CAMP, DNASE1L2, TMEM244, MILR1, TMEM151A, UNC13C, UCN, TPBGL, TSSK4, KLHL33, CAPN14, ZNF436, IL36G, RS1, DDX43, ISM2, ZNF99, SLC22A16, NRN1,
PLVAP, CXorf65, OR2AG1, TKTL1, TMEM217, KCNE1, CPB1, GNG13, S100A5, GNRH2, B3GNT6, MYO16, GALR3, ASGR2, OVCH1, ABCG5, AVPR2, BIRC3, KCNJ9, APOA2, FETUB, PRL, OLIG1, ASB17, TNFSF10,
GYPB, LYNX1, TCAF2, SLC5A11, REM1, PTGDR2, CIMIP2B, OR2T8, FMOD, TRIM31, UGT1A10, TEDDM1, ASB5, ASB4, GC, MYL10, GCSAM, VSIG2, HTRA4, C2orf72, LTB4R2, EXOC1L, KIF1C-AS1, H4C12, H3C3,
DNAAF6, H2BW1, TERB1, CCDC187, GPRASP3, SPATS1, BEND2, ARL14EPL, KL, CSAG3, SLC9A3, AWAT1, IL4, DMBX1, SCRT1, MSX1, SPMAP2L, FCGR2B, C3orf80, ZSWIM2, TNFRSF19, PRRT4, SEMA3G, CDSN, NDP,
OR13H1, BEST3, ASIC3, SHC4, OOSP1, ABHD15, IL1R1, C7orf57, GSC, CDKN2A, NXPE2, CHRM4, CRYBB2, CTAGE4, KLF2, EMX2, HOXD1, HAVCR1, NIPAL4, COX6A2, PCDHGA4, EVPLL, CRYBB3, TNR, SLC7A4,
SCN3A, CGB2, SUN3, RSAD2, OR56A4, EDN2, GP2, CST7, EFCAB9, CCL15, CLEC18C, IL1B, CTSW, QRFP, DCT, ESPNL, IL26, GJB6, CNGB1, C22orf31, SLC17A6, OR52N5, GSTA2, DMRT2, LOC102723971,
CER1, FNDC9, SST, ZNF596, PRR35, ITGA10, FGB, TF, NT5DC4, DMRTB1, CBFA2T3, CCNO, GSC2, BTBD16, TUBAL3, C4BPA, ALLC, OR51I2, MEIG1, CD180, TGM4, TPRX1, ZNF662, MMP10, RP1,
IL37, KIAA1755, NMUR1, HHIPL2, MLC1, GCM2, R3HDML, IL17F, CD80, SPAG8, HFM1, PLCXD3, SLA, NOVA1, USP53, LHX4, AMER2, SIVA1, NMU, RIPK1, DGCR6, STXBP4, RASL12, DEDD2, KRCC1,
TCF19, ITFG1, CENPM, LRP2BP, SLC39A1, CD300A, LDB3, BAAT, ABTB1, KCNA5, ZMYND15, RNF146, ANP32A, ACOX1, NF2, CAPS2, NTF3, MARCKSL1, CMAS, METTL18, NKAIN1, CTPS2, TTBK2, COL12A1, TSPAN32,
STX12, PDAP1, GJA1, PAPOLG, IFT122, TMEM230, MARCHF3, PLEKHA8, KPNA4, IFIT1B, CHPF, PRPS1, NFS1, TCF3, BST2, ENDOV, GPSM2, HPCAL1, ZNF799, B3GALNT2, COL6A1, ZNF318, ZNF268, SLC39A11, NPHS1,
PSMC2, ORMDL1, UFL1, CREBZF, ZC3H10, THNSL1, CDC42EP4, YWHAE, FERMT1

Decreased expression (118):
C10orf143 GPR20 CACNB3 SHE RSPH1 HTR4 FOXP3 OR14A16 RUFY4 GFI1B ABCG8 MR1 TUBB1 OR2A42 OR52P1 MPIG6B RTL9 DERPC MCHR1 ASIC4 HBQ1 RAB36 PCDHB13 TAS2R5 NANOS3
UBQLNL CDH10 SLC4A3 NYX PLCD4 KCNN4 C2CD4B ENTPD3 NLRP14 JSRP1 RAPGEF1 KAT2B GPC2 VSIG10 SNAP47 CRTC3 SCGB3A2 NLK TRMT6 CCDC57 MTFR2 TRMT2B FBXO32 HNRNPH1 AOX1
SUPT7L TMEM9 IPO9 MIDEAS ZNF138 USP37 WIF1 SHISAL2A ZSWIM1 SNAI1 MARK4 MNT PRCC SLC10A7 KLK14 LSM1 RNF19B DIMT1 PMS2 PPP1R42 NCMAP BEAN1 TMEM50B FCGBP SLC16A6
KCTD1 RBMS3 VARS2 SPATA32 GLYCTK TNXB ZNF561 SAMTOR CUBN MCL1 EDIL3 STBD1 UBN2 FXYD3 AKAP5 PRADC1 EEIG2 ZNF500 GIT1 RFC2 RFXAP DUSP28 MFSD2B SDF2 CFAP70
JOSD1 PABPC4 NCOA3 GPRIN3 BORCS7 BICDL1 ZKSCAN3 ANO9 MAP3K6 DCTN4 MIS12 SETBP1 SPRYD7 CAB39 DUSP19 NR1H3 CYTH1 MIS18BP1
